Organism: Homo sapiens
Source: Enrichr library LINCS L1000 Chem Pert Consensus Sigs
Set type: genes differentially expressed after treatment with a drug or compound
Resource: https://maayanlab.cloud/sigcom-lincs/#/Download

Up-regulated or higher (250):
UBE2C, MYOF, IGF2BP3, MATN2, RGCC, KRT23, SPON1, APOH, CD93, VASH1, APOA1, RPN2, APOB, TSPAN5, COLEC11, DLK1, SOCS2, SCUBE2, AHNAK, CILP, DPP4, SGCE, EXOSC8, AURKB, IRX5,
BRD7, NREP, COL1A2, ADIRF, MTUS1, INSL3, PDE8A, MN1, LRRC17, NAB1, CACNA2D2, GPX7, PBK, RPS6KA3, MDK, HIC2, PRDX4, NSG1, TM4SF1, GPC3, FOXM1, USP13, GNAI1, PLAC8, RPIA,
RTN2, NDC80, UGP2, PPARG, GSTM3, TBL1X, PDGFD, PLK1, STIP1, NOLC1, STON1, VTCN1, UBE2E3, LAMB1, ABCA8, GNLY, PUF60, ITM2A, JPT1, LAP3, SPP1, SELENOW, LGALS3BP, MRPL13, SEMA6A,
HNRNPM, LGALS3, REEP1, TYMS, NUP85, SLC35F2, ERLIN1, ADRB2, BICC1, RAD54B, TGFBR2, SLC3A1, CCNE2, ZEB1, ACD, RAPGEF5, ANK2, MYBL2, FGFR1, CD8A, MORC4, CNOT6, CPE, CKS1B, NDUFS4,
NPR3, FBN1, PDGFRL, THSD7A, ADK, NXT2, ABLIM1, EML4, A2M, PFN2, ITGA6, COMP, PLAAT4, CHODL, SORL1, ZFPM2, TEAD4, NAV3, GBP1, RAD51, CREB1, SAMSN1, MBNL1, GNG11, MMP2,
ARHGAP29, NEFH, EHD2, OGN, SMAD1, MRPS28, PRKCH, RUVBL1, ASPA, SRPX, RPA3, MYH10, PEG3, LIMCH1, GZMH, LSM5, DDR2, GRAMD1B, CHIC2, PEG10, CFD, KCNK3, DCHS1, RRAS2, PALMD,
ANXA3, KLHL23, NID2, FANCG, AEBP1, CX3CR1, CRABP2, FGG, TSPAN9, CCL4, WWTR1, GNA15, AK4, WWC3, PNO1, ADGRL2, TNFRSF21, CCT5, FST, PTGIS, ISYNA1, SNAP25, TIMM10, IMPA2, TARP,
DPYSL3, FXYD6, AREG, RGS3, CNTN1, RANBP1, CTSW, XCL1, SMARCA1, DHRS2, DNAJA3, CALB2, BOP1, CSGALNACT1, TBCD, VWF, MAGED2, MXRA7, RGS10, MRPS16, CEBPA, NBL1, PCOLCE2, STK10, NKG7,
SLC39A4, RBX1, IL13RA2, LGR4, AFP, MALL, CDR2L, TCF21, PRIM1, NXN, MSH2, AZGP1, NUP155, C7, SPARCL1, CCL5, AKR1B10, TNFSF4, POLE2, PRF1, EHD1, PLCXD1, HOXD1, ARG2, CTDSPL,
SUSD4, CCNF, ETS1, CST7, MCM3, TSPAN15, PHACTR2, IKZF1, NES, LAPTM4B, ADA, OLFML2A, CYP4B1, CRABP1, PPP1R13B, SFRP1, ERG, RIN2, PDGFRA, ARPC1A, HNMT, SIRT3, ABCG2, DNAJC9, DNMT3B

Down-regulated or lower (247):
AASS, ABHD2, ACP5, ADAMTS1, ADM, AGR2, AHNAK2, ALDOC, AMACR, ANKRD10, APOE, AQP9, ARPP19, ASAH1, ATP6V0E2, ATP6V1D, ATP6V1G1, BAG3, BANK1, BCL2A1, BCL3, BHLHE40, BHLHE41, BTBD1, BTK,
C1RL, C1S, CAMLG, CAPNS1, CASP2, CCDC81, CCL18, CCN1, CCN3, CCND1, CD59, CD9, CDH1, CDK14, CDKN1A, CEACAM6, CEBPB, CETN2, CHI3L1, CHPT1, CLEC4A, CLEC7A, CLPTM1, COBL, COL7A1,
COMT, CSF2RB, CST3, CSTA, CTNNA2, CTSH, CTSS, CXCL13, CXCL5, CXCL8, CYFIP2, CYP1B1, CYP51A1, DDIT4, DHCR24, DHCR7, DMBT1, DNAJB9, DRC9, DSP, DTNA, DUSP10, E2F2, EAPP, EDNRB,
EFNB2, EIF2AK1, ENO2, ERG28, FADD, FADS1, FADS2, FASTKD5, FDPS, FOXO3, FUCA1, FXYD3, GALNT3, GCA, GDF15, GEM, GLUL, GNE, GNG7, GPNMB, GPR137B, GRAMD4, GRIA2, GRN, GSTZ1,
HCLS1, HERPUD1, HMG20B, HMGCR, HMGCS1, HNRNPA0, IDI1, IDS, IGFBP5, IMPA1, INSIG1, IRF6, IRS2, ITGA3, KCNAB2, KCTD5, KDSR, KLHL24, KRT17, KRT6A, KRT6B, KRT7, LAMA3, LAMC2, LIPG,
LMBRD1, LTB, LTF, LY75, LYN, MAFB, MAOA, MARCKSL1, MCOLN1, MEF2C, MICAL1, MICALL2, MKNK2, MMP7, MOAP1, MOXD1, MRPS2, MS4A1, MSMO1, MT1M, MUC5B, NAMPT, NCF2, NEU1, NFAT5,
NFATC3, NFIL3, NPC2, NSDHL, ODAM, PDK4, PERP, PIP5K1B, PKM, PLCB1, PLD3, PLEKHB1, PODXL, PPFIA1, PRDX2, PRUNE2, PSIP1, PSMD3, PTP4A1, QPCT, RAB17, RAB9A, RABGGTB, RAC2, RAMP1,
RARRES1, RCBTB1, REG1A, REG3A, RELB, RND3, RNF128, RRAGD, RRS1, RUBCNL, S100A2, SALL1, SC5D, SCD, SCNN1A, SDCBP, SERINC1, SERPINA3, SERPINB5, SGK1, SH3BP4, SIK1, SLC19A2, SLC1A1, SLC25A14,
SLC34A2, SLC39A8, SLC6A14, SORBS2, SPIB, SQLE, SQSTM1, ST14, ST6GALNAC2, STAM, STIMATE, SV2A, SWAP70, SYBU, TACSTD2, TADA3, TCIM, TCN1, TGFA, TGFBI, TGM2, TM7SF2, TMEM45A, TMEM47, TNC,
TNFRSF10B, TNFRSF11B, TPBG, TPD52L1, TPP1, TRAF4, TRAPPC3, TRIM29, TSPAN1, TSPAN13, TUBA1A, TUBB2B, TUBB6, UCHL1, UGCG, VAT1, WFDC2, WIF1, ZBTB1, ZFAND5, ZMAT3, ZMIZ2

Set: Betulinic-Acid
